Pralatrexate
Homo sapiens, Enrichr library LINCS L1000 Chem Pert Consensus Sigs

Set type: genes differentially expressed after treatment with a drug or compound
Resource: https://maayanlab.cloud/sigcom-lincs/#/Download

Up-regulated or higher (238):
ABCC3, ABLIM1, ACADVL, ACKR3, ADAM28, ADAMTS1, ADIRF, ADO, AGR2, AHCY, AKR1B1, AKR1C3, AKR7A2, AKR7A3, ALDH1A3, AMIGO2, ANKRA2, ANXA4, AP1G2, APOBEC3G, APOD, ARHGAP29, ASPN, ASS1, ATF3,
ATF4, ATP5MC2, BANK1, BCL2L1, BDH2, BHLHE41, BTG2, CAMK2N1, CAMLG, CAPG, CBX7, CCDC90B, CCL5, CCN2, CCNB1IP1, CCNE2, CCNG1, CCNG2, CD9, CDK5RAP3, CDKN1A, CEP57, CES2, CHAC1, CHRDL1,
CRIP1, CRTAP, CRYL1, CTBS, CUTA, CXCL8, DCK, DDB2, DDIT3, DDT, DEPP1, DMAC2L, DSP, EIF1AY, EIF2S3, EIF3F, EIF3L, EIF4A2, EIF4B, EMP1, ENO2, EPHA2, ERGIC3, ETHE1, FANCG,
FAS, FDXR, FGFR3, FHL1, FHL2, FOSB, FOXN3, FSTL1, FXR1, FXYD3, GADD45A, GALNT12, GBP2, GDF15, GMPR2, GOLGA8A, GPNMB, GPX1, GRAMD2B, GREM1, GSDME, GSS, GSTK1, GSTM3, GSTT1,
GSTZ1, GUSB, GYPC, HAUS4, HCFC1R1, HDAC9, HEBP1, HIGD2A, HLA-B, HSD17B8, IFI27, IFI6, IFITM1, IFITM2, IFT25, IGBP1, IL1B, IMPDH2, IRF9, ITGB4, KLF2, KLF4, KRT13, KRT17, LARP6,
LCK, LDOC1, LETMD1, LIG1, LITAF, LTA4H, MACROD1, MDK, MET, METTL17, MOAP1, MTHFD2, MUTYH, MXI1, MXRA5, MYL6B, NDUFB1, NFKBIA, NIPSNAP1, NKG7, NME3, NOP53, NPC2, NPIPA1, NRN1,
NUPR1, OPTN, ORAI3, OXA1L, PBLD, PDE4DIP, PDGFA, PDK2, PDLIM1, PDLIM4, PFDN5, PGGHG, PIDD1, PLAT, PLSCR3, PLSCR4, POLD4, PPL, PRAF2, PRDX2, PTGER4, PTGIS, PTPRCAP, PXMP2, R3HDM2,
RAD51AP1, RAMP1, RASGRP1, REG1A, RFC4, RGS2, RPL26, RPL36, RPS25, RPS27L, RPS4Y1, RRAS2, SCAND1, SDC4, SDR39U1, SEL1L3, SEMA3C, SESN1, SHMT2, SIK1, SLC12A7, SLC20A1, SLC25A6, SLC38A2, SLC4A4,
SMAD3, SPAG7, SPATA20, SRPX, STC2, STK38L, STOM, SULF1, TAF10, TAX1BP3, TCEAL1, TIMELESS, TJP2, TMEM106C, TMEM134, TMEM97, TNFRSF10B, TOX, TP53, TP63, TPM2, TPP1, TRIM22, TRIM8, TRIOBP,
TSC22D3, TYMS, UBXN1, UQCRB, WDR45, WEE1, WSB1, YPEL5, ZDHHC4, ZMAT3, ZNF266, ZNF423, ZNF451

Down-regulated or lower (249):
ACSL1, ACTN1, AGO2, AMD1, ANP32A, ARF4, ARL6IP1, ASPM, ATF7IP, AURKA, AUTS2, AZGP1, BAG3, BCLAF1, BIRC5, BUB1, BUB1B, C1QA, C1QB, CACYBP, CALR, CASP10, CCDC86, CCNA2, CCNB1,
CCNB2, CCNF, CCT5, CCT7, CD14, CDC123, CDC20, CDC25B, CDCA3, CDCA8, CDKN3, CENPA, CENPE, CENPF, CEP55, CHI3L2, CHORDC1, CKAP4, CKS2, CLTC, CNOT6, CPD, CTSB, CTSC, CUL3,
DARS2, DBF4, DDX39A, DENND1B, DEPDC1, DHCR7, DHX29, DKC1, DLGAP5, DNAJA1, DNAJB1, DNTTIP2, DOCK4, E2F5, EBNA1BP2, EIF1AX, EIF3B, EIF3J, EIF4G1, EIF5, ELANE, ELAVL1, ENC1, ENG, ENO1,
EPCAM, FABP1, FAH, FAM171A1, FASN, FASTKD1, FASTKD5, FKBP1A, FNDC3B, FUS, G3BP1, GAL, GALNT6, GLIPR1, GRB2, GRWD1, GSPT1, GTF2A2, GTSE1, HEY1, HMGB2, HMGB3, HMMR, HNRNPA2B1, HNRNPAB,
HNRNPM, HSP90AA1, HSPA14, HSPA1A, HSPA5, HSPE1, HYOU1, ILF2, INSIG1, INTS8, ITGA6, ITGAE, JMJD6, JPT1, KIF14, KIF18A, KIF20A, KIF23, KIF4A, KLHDC8A, KPNA2, KPNA4, LAMB1, LAPTM4B, LBR,
LMNB2, LPL, LRRC59, LTF, MALL, MAP7, MAPKAP1, MBD2, ME1, MKI67, MMP16, MMP9, MS4A3, MTDH, MYC, NAA15, NAV3, NCAPD2, NCBP1, NDC80, NDFIP1, NDNF, NEK2, NOLC1, NOP16,
NOP56, NSF, NT5DC2, NUP88, ODC1, OIP5, PAFAH1B1, PAPOLA, PBK, PCDH9, PCOLCE2, PEG10, PHLDA1, PIMREG, PITRM1, PLCB1, PLK1, PMP2, PNO1, PODXL, POLR3G, PON3, POP1, PPID, PRC1,
PRMT1, PRPF31, PSMA7, PSMD1, PSMD11, PSMD12, PSMD14, PSMD2, PSRC1, PTBP3, PTTG1, RACGAP1, RBM14, RBMS1, RHOBTB3, RNASE2, RPS6KA3, RRP15, RUVBL1, RUVBL2, S100A8, SACM1L, SAMSN1, SATB2, SCD,
SCRG1, SEC24A, SFPQ, SLC25A32, SLC39A8, SMARCA4, SMC4, SNRPB, SON, SOX11, SPAG5, SPC25, SPDL1, SQLE, SSR1, SUB1, SYNCRIP, TACC3, TARP, TENT5A, TGFB1, TIMM17A, TMED5, TMEM158, TMPO,
TOP2A, TPM4, TPX2, TRA2B, TRIM14, TRIP13, TSEN2, TTK, TUBB3, TUBB4B, TXNDC9, U2AF1, UBAP2L, UBE2C, UBE2S, USP7, VBP1, VCP, WT1, YES1, YME1L1, YWHAB, ZC3HAV1, ZNF207
